Organism: Homo sapiens
Source: Harmonizome dataset Tahoe Therapeutics Tahoe 100M Perturbation Atlas
Set type: drug perturbation
Association: gene-drug perturbation associations by differential expression of gene following drug perturbation
Measurement: gene expression by RNA-seq

Increased expression (100):
PM20D1, PDE4D, KYNU, HSP90AB1, RPS12, FTL, GBE1, UBASH3B, MT2A, TBC1D8, PDLIM5, AKAP12, KTN1, CYP24A1, WWOX, RPS21, RPS8, RPL37A, ZSWIM6, VPS13B, ZFAND3, RPL31, NTN4, HIVEP2, RPL23,
INTS6, DOCK5, SIPA1L1, RPS3, RPS17, UQCRB, SAMD4A, B2M, RPL36, SMOC1, HERC4, DSCAM, NRG1, TMSB10, EXOC6B, ARID1B, AKAP9, RPS23, SCFD1, LPP, USP34, COG5, BMP6, NFE2L2, NEGR1,
TNFAIP8, ZNRF1, MBD5, FAM107B, NFAT5, VEGFC, ASPH, ANKRD12, CCDC88A, ZNF644, TAF15, RPL12, NCOA1, RPL36A, SFPQ, RPL9, RALGAPB, EPGN, MYOF, RPL14, PSEN1, PRR16, GLS2, ANKRD17, ASCC3,
USP47, RSPO3, DDAH1, GOLGB1, SMYD3, BRD2, TBCA, CALM1, CYP1B1, RPS14, EIF4G3, SEMA3C, COPA, UBE2E2, PFN1, BCKDHB, COXFA4L3, BIRC6, ATP1B3, RPLP2, RPL28, ZNF146, FHIT, EIF5B, TAS2R14

Decreased expression (100):
ERO1A, GAPDH, HSPA5, AHNAK, IGF2, HSP90B1, IGFBP3, DYNC1H1, ROBO2, VIM, ACTG1, PYGL, CAVIN1, P4HB, TFPI2, YWHAZ, THSD4, PDIA3, AP2B1, LDHA, SVIL, ANXA2, PTMA, TPM4, EGR1,
GPRC5A, TXNRD1, LOC112694756, HSP90AA1, FNDC3B, FLNB, ZMYND8, IER3, RAD21, KCNMA1, POTEF, SCD, SHANK2, TOP2A, TM4SF1, FOS, RPL4, APP, PFKP, CXCL8, THBS1, PKM, SQSTM1, RAB1A, SLC38A1,
CANX, SERPINE2, ASAP1, EIF1, MACF1, KIF5B, GNAS, HMGCS1, BABAM2, DENND5B, HDAC9, ARHGEF28, ARF1, FTH1, FKBP10, HLA-E, ARPC2, DST, SYNE2, KPNB1, SOD2, ITGB1, JUN, S100A6, BHLHE40,
KDM3A, IGFBP4, ANXA1, S100A10, MATR3, TPD52, CDH4, YWHAE, PTTG1IP, BASP1, BZW1, CALU, LAMC2, GNB1, H1-0, NPC1, RBM39, POLR2A, TAGLN2, ACTN1, DHRSX, LMAN1, PHF20, SMAD3, MYL12A

Gene set: Clotrimazole_NCI-H2030
Clotrimazole perturbation in NCI-H2030 cell line (Tahoe Therapeutics)
